Set: LJP008 MCF7 24H-VE821-10
Species: Homo sapiens
Database: Enrichr library LINCS L1000 Chem Pert
Set type: genes differentially expressed after treatment with a drug or compound
Resource: https://clue.io/

Up-regulated or higher (28):
ALDH5A1, AREG, BASP1, CD74, CDKN1A, CPSF1, DACH1, DDIT4, DES, EMP3, EPHA2, FOSL1, H2BC21, MEIS2, NINL, NR3C1, PCDH9, PRAME, PRR7, PTGES, SIK1, TIMP1, TUSC3, TXNIP, UPK1B,
VLDLR, ZDHHC11, ZMAT3

Down-regulated or lower (49):
AKR1C1, AKR1C2, ALDH1A1, AQP1, ATP5ME, CCNE2, CD36, CDK1, CFB, CLU, COL15A1, COL1A2, COL3A1, CTSB, DEFB1, EFNB2, EIF1AX, EPHA4, FABP5, FGB, FGG, FKBP1B, GLUL, GPM6B, H4C3,
HP, HSPA8, KRT5, LIMS1, LSM5, MAD2L1, MAPKAPK5, MT1E, NET1, PRDX2, PUDP, RAPGEF5, RFC3, RGCC, SERPINA1, SKP1, SLC75A1, SOX9, TF, TFRC, TMPO, TPRKB, TRIM14, TUBA4A
